Organism: Homo sapiens
Source: Enrichr library LINCS L1000 Chem Pert
Set type: genes differentially expressed after treatment with a drug or compound
Resource: https://clue.io/

Up-regulated or higher (150):
- NDRG1 (N-myc downstream regulated 1)
- LY6E (lymphocyte antigen 6 family member E)
- ZNF652 (zinc finger protein 652)
- MGP (matrix Gla protein)
- LETMD1 (LETM1 domain containing 1)
- JUND (JunD proto-oncogene, AP-1 transcription factor subunit)
- ATM (ATM serine/threonine kinase)
- ZNF277 (zinc finger protein 277)
- SPATA20 (spermatogenesis associated 20)
- DDIT4 (DNA damage inducible transcript 4)
- SMAD3 (SMAD family member 3)
- SPOCK1 (SPARC (osteonectin), cwcv and kazal like domains proteoglycan 1)
- PRAME (PRAME nuclear receptor transcriptional regulator)
- CDK19 (cyclin dependent kinase 19)
- CSGALNACT1 (chondroitin sulfate N-acetylgalactosaminyltransferase 1)
- NT5E (5'-nucleotidase ecto)
- SLC7A1 (solute carrier family 7 member 1)
- GDF15 (growth differentiation factor 15)
- NEFM (neurofilament medium chain)
- RNMT (RNA guanine-7 methyltransferase)
- MCL1 (MCL1 apoptosis regulator, BCL2 family member)
- GREB1 (growth regulating estrogen receptor binding 1)
- VIM (vimentin)
- EIF4B (eukaryotic translation initiation factor 4B)
- ACBD3 (acyl-CoA binding domain containing 3)
- KDM3A (lysine demethylase 3A)
- BNIP3L (BCL2 interacting protein 3 like)
- CD55 (CD55 molecule (Cromer blood group))
- NOP53 (NOP53 ribosome biogenesis factor)
- LAMA3 (laminin subunit alpha 3)
- NBPF10 (NBPF member 10)
- FXYD2 (FXYD domain containing ion transport regulator 2)
- ARHGEF2 (Rho/Rac guanine nucleotide exchange factor 2)
- ERBB4 (erb-b2 receptor tyrosine kinase 4)
- TSC22D3 (TSC22 domain family member 3)
- FOXO4 (forkhead box O4)
- RNASE6 (ribonuclease A family member 6)
- IGL (immunoglobulin lambda locus)
- CLEC2B (C-type lectin domain family 2 member B)
- RAI2 (retinoic acid induced 2)
- SERPINE2 (serpin family E member 2)
- ADGRE5 (adhesion G protein-coupled receptor E5)
- SLC39A6 (solute carrier family 39 member 6)
- ACSM3 (acyl-CoA synthetase medium chain family member 3)
- CCNG2 (cyclin G2)
- MX2 (MX dynamin like GTPase 2)
- DUSP4 (dual specificity phosphatase 4)
- WDR45 (WD repeat domain 45)
- SQSTM1 (sequestosome 1)
- LY75 (lymphocyte antigen 75)
- AREG (amphiregulin)
- EGR1 (early growth response 1)
- IGFBP4 (insulin like growth factor binding protein 4)
- PTGIS (prostaglandin I2 synthase)
- RALGDS (ral guanine nucleotide dissociation stimulator)
- RNF44 (ring finger protein 44)
- SRPX (sushi repeat containing protein X-linked)
- POLR1D (RNA polymerase I and III subunit D)
- HMOX1 (heme oxygenase 1)
- ERBB3 (erb-b2 receptor tyrosine kinase 3)
- H2AC6 (H2A clustered histone 6)
- ATP9A (ATPase phospholipid transporting 9A)
- TRIM33 (tripartite motif containing 33)
- DDX42 (DEAD-box helicase 42)
- VTCN1 (V-set domain containing T cell activation inhibitor 1)
- MMP7 (matrix metallopeptidase 7)
- NAP1L1 (nucleosome assembly protein 1 like 1)
- SLC5A3 (solute carrier family 5 member 3)
- SLC38A1 (solute carrier family 38 member 1)
- PKD1P1 (polycystin 1, transient receptor potential channel interacting pseudogene 1)
- DEFB1 (defensin beta 1)
- KLHL24 (kelch like family member 24)
- AKAP8L (A-kinase anchoring protein 8 like)
- IGBP1 (immunoglobulin binding protein 1)
- TP53 (tumor protein p53)
- TACSTD2 (tumor associated calcium signal transducer 2)
- MTUS1 (microtubule associated scaffold protein 1)
- DHRS7 (dehydrogenase/reductase 7)
- COL6A3 (collagen type VI alpha 3 chain)
- CCN2 (cellular communication network factor 2)
- NAV2 (neuron navigator 2)
- N4BP2L2 (NEDD4 binding protein 2 like 2)
- TBC1D8 (TBC1 domain family member 8)
- NEAT1 (nuclear paraspeckle assembly transcript 1)
- TBC1D9B (TBC1 domain family member 9B)
- H2BC5 (H2B clustered histone 5)
- MARCHF8 (membrane associated ring-CH-type finger 8)
- MKRN1 (makorin ring finger protein 1)
- ADD3 (adducin 3)
- GABRP (gamma-aminobutyric acid type A receptor subunit pi)
- CRISP3 (cysteine rich secretory protein 3)
- TRIM44 (TRIM family member 44)
- WIPI1 (WD repeat domain, phosphoinositide interacting 1)
- GOLGA8A (golgin A8 family member A)
- PLIN2 (perilipin 2)
- TTC3 (tetratricopeptide repeat domain 3)
- CCPG1 (cell cycle progression 1)
- ADAMTS5 (ADAM metallopeptidase with thrombospondin type 1 motif 5)
- GAS1 (growth arrest specific 1)
- HDAC5 (histone deacetylase 5)
- CCNB1IP1 (cyclin B1 interacting protein 1)
- RTN2 (reticulon 2)
- STC2 (stanniocalcin 2)
- APPBP2 (amyloid beta precursor protein binding protein 2)
- RPL22 (ribosomal protein L22)
- PYGL (glycogen phosphorylase L)
- MYC (MYC proto-oncogene, bHLH transcription factor)
- NPIPA1 (nuclear pore complex interacting protein family member A1)
- STON1 (stonin 1)
- PNMA2 (PNMA family member 2)
- ZFP36L1 (ZFP36 like 1 zinc finger CCCH-type)
- LEFTY1 (left-right determination factor 1)
- IGFBP5 (insulin like growth factor binding protein 5)
- MTA1 (metastasis associated 1)
- AP1G2 (adaptor related protein complex 1 subunit gamma 2)
- ATP8A1 (ATPase phospholipid transporting 8A1)
- TFF1 (trefoil factor 1)
- PDZK1IP1 (PDZK1 interacting protein 1)
- HSD17B11 (hydroxysteroid 17-beta dehydrogenase 11)
- CLNS1A (chloride nucleotide-sensitive channel 1A)
- OLFM4 (olfactomedin 4)
- SAT1 (spermidine/spermine N1-acetyltransferase 1)
- IFITM1 (interferon induced transmembrane protein 1)
- FSTL1 (follistatin like 1)
- MXI1 (MAX interactor 1, dimerization protein)
- SNHG32 (small nucleolar RNA host gene 32)
- GAB2 (GRB2 associated binding protein 2)
- IGKC (immunoglobulin kappa constant)
- PCP4 (Purkinje cell protein 4)
- SELENOP (selenoprotein P)
- DEPP1 (DEPP autophagy regulator 1)
- RPS6KA5 (ribosomal protein S6 kinase A5)
- DARS1 (aspartyl-tRNA synthetase 1)
- NUPR1 (nuclear protein 1, transcriptional regulator)
- HDAC6 (histone deacetylase 6)
- IGFBP7 (insulin like growth factor binding protein 7)
- SH3YL1 (SH3 and SYLF domain containing 1)
- MBTPS1 (membrane bound transcription factor peptidase, site 1)
- HERC5 (HECT and RLD domain containing E3 ubiquitin protein ligase 5)
- RNF144A (ring finger protein 144A)
- IFI44L (interferon induced protein 44 like)
- ANKRD10 (ankyrin repeat domain 10)
- ITGB5 (integrin subunit beta 5)
- VCAN (versican)
- NEDD9 (neural precursor cell expressed, developmentally down-regulated 9)
- STOM (stomatin)
- ANK3 (ankyrin 3)
- GABARAPL1 (GABA type A receptor associated protein like 1)
- HNMT (histamine N-methyltransferase)
- OGT (O-linked N-acetylglucosamine (GlcNAc) transferase)

Down-regulated or lower (105):
PPP2R1B, RRM2, WFS1, GINS2, GRWD1, GAS2L1, ACAT2, SELENOW, CHORDC1, CFAP20, ATP1B1, CD34, HERPUD1, FABP5, GTF2A2, ASCL1, PLEKHF2, MPC2, TAGLN2, CRELD2, SNRNP25, GJA1, SKP2, RBX1, FABP7,
PTS, S100A8, PRDX2, CREG1, CAVIN1, TMEM47, CDK1, BCHE, ACOT7, DYNLT1, PSMC3, SPC25, ADIRF, NLRP2, CCNE2, BIRC5, YWHAZ, IGL, GALE, TIMM8B, DBI, CRIP2, FH, ATP6V0D1, EFNB2,
SHCBP1, ARPC1A, ODC1, COX7B, CALM3, CYB5B, GPI, F3, NQO1, CALM1, SOSTDC1, PLAU, PRR15L, PXMP2, CA2, PIN1, CDC6, STAB1, ADH1B, OIP5, ME1, IDH3A, SPA17, MYBL1, ANAPC15,
TMEM100, METRN, JAG1, CENPN, AKR1B10, TUBB2A, SLC25A14, BTG3, SLC2A6, DHRS11, MCAM, PBK, HMGCS2, ASF1A, FAH, COTL1, CD58, C3, SCD, TIMM10, SNRK, MCM10, ISOC1, COX7A1, HIGD1A,
HPGD, SDC1, NAT1, PIR, GPX2

Gene set: LJP008 MCF7 24H-GSK-1059615-10
